Organism: Homo sapiens
Source: CM4AI KOLF21J CRISPRi Gene Perturbation Atlas, Harmonizome

Up-regulated genes (256):
NFAM1, SLC22A5, SIGLEC15, CCER2, NGEF, LTB4R2, MBOAT1, CDHR4, MROH2B, ISL2, GOLGA8R, ARR3, SPATA46, CYP3A5, CCDC87, C9, POLR3A, ALPG, ALOXE3, IRF5, PLA2G1B, ALDH3B2, INHBC, SLC17A3, FRA10AC1,
ACKR2, INPP5D, GBP6, FOLR1, REPS2, HORMAD2, TMEM45B, SOST, XCL1, EBPL, CALR3, CSNK2A3, LAPTM5, ARHGAP10, PTF1A, SP6, WTAP, CEMP1, SLC6A3, LRRK2, IGFL4, GALR3, CPLX4, EFCAB12, FOXP3,
FKBP1C, KCNH1, OOSP1, KLHL34, SPP1, TTLL2, C2orf66, CD160, TMEM170A, LRRTM2, CACNA1H, SPAG8, TTC36, TSPAN19, KLRF1, WDR97, TP53I11, TRIM54, DMTF1, BHLHE40, MAML3, CHST5, OR14A2, GH1, AMBP,
LDHAL6A, PMEL, CNTNAP2, PLA2G2C, BIRC3, SNRPD3, BMPR2, H3-4, TMEM100, XKR6, OPALIN, IRF2BP2, C8orf90, ERAP2, ICAM3, ITGA11, DNAJB7, KCNMB1, BAIAP3, CD84, PODN, ATP2B2, PRCC, GON4L, ITIH2,
C18orf63, CSRP3, NDUFS6, GOLGA6A, TREH, SLC10A6, PLCZ1, MPIG6B, DKK2, CFB, IRAG1, SPATA4, FADS6, AARS2, LGALS7B, PMP2, MTMR1, SLC17A8, QNG1, CNTN3, ZNF556, SLC38A3, ATP1A4, PDZRN4, DQX1,
TRARG1, CFAP206, C1QL3, OR2A25, TSPAN7, KSR1, ABCB11, ATP13A4, ARX, WDR64, MEPE, SPINT4, GPR33, TMEM121, MSH2, NUPR1, OPRK1, ABTB1, PTGDR2, RGS8, VCX3B, CLDN34, WFDC6, ITGBL1, SLC25A41,
PHIP, LIPJ, CCPG1, OR52N2, KLK14, NCAM1, TNNI2, PGAM2, SPATS2, IFNE, HGFAC, GIPR, CD34, ADGRG1, OR56A3, ADAM29, CDH17, TMEM158, GABRA4, ZNF629, C16orf78, ZC3H6, KCNE2, FAM240C, DMP1,
ABCA6, AMACR, FRAS1, A3GALT2, BTBD2, BRIP1, ADCY4, OTOS, MINDY3, OC90, EHHADH, KIAA1586, FAM90A12, EHF, SLC5A7, CYP2C8, GALNT5, TPP2, CLRN2, GPR150, TMEM86A, SPATA22, P2RX2, DIRAS2, BORCS7,
PARVG, VASP, CLASP2, CRYBB3, SV2C, DPEP3, PIGA, MOG, GALNT15, PPP1CC, GLS, TRIM15, PTPRC, SLC7A4, GDF9, PBOV1, THPO, HEXB, PTP4A2, C19orf38, SLC35B1, RWDD4, AHSG, SSMEM1, ACSBG2,
CALCA, UTP18, NKX2-4, ERICH4, CCDC9B, FAM209B, TMEM200C, USF3, TMEM269, PCP4L1, ZNF835, AMER2, ADAMTSL5, IARS1, DCHS1, MAGIX, TPRG1L, USP46, ADNP, ESAM, C17orf107, ZGLP1, IL12RB1, CD300A, AVPR1A,
KLK7, KISS1, DSG1, PNMA5, NMUR1, BTNL8

Silenced gene: ADAD2
